Gene list: CPC006 A549 24H-BRD-K59962020-10.0
Species: Homo sapiens
Database: Enrichr library LINCS L1000 Chem Pert
Set type: genes differentially expressed after treatment with a drug or compound
Resource: https://clue.io/

Up-regulated or higher (70):
ABI2 ADCY2 ADH5 AMDHD2 ANGPT2 ARHGAP28 ARID4B ASAP3 ASCL1 ASRGL1 ATRAID BATF BTF3P11 BZW1 CBFA2T2 CDC20 CDC40 CDH3 CDHR1 CDK4 CEP76 CHRDL1 CLCN7 CMAS COL4A3
CORO1A CREB1 CYLD CYP2E1 DDX18 DLEC1 DLGAP4 DRD2 DSG2 EP400 FBXO11 FFAR2 FOXM1 FSD1 FSHB GHR GRID2 HUS1 IGFBP1 IGHM IKBKB KBTBD11 KIAA0753 MAIP1 MPP3
MSH6 NAXD NOTCH1 NPC1 NPEPL1 PPIA PPP1CC PRAF2 PRKAG2 REEP4 RGS9 RPA1 SKIC2 SLC27A3 SNCA STK10 TATDN2 TNFRSF21 TRIM13 XPNPEP3

Down-regulated or lower (38):
BAHD1, BLOC1S1, FMO2, BIRC5, CACNB1, TFDP1, CALU, BLNK, DPP4, CHRNB1, BABAM2, NALF2, HESX1, EGFR, EFCAB11, CLSTN1, ADAM3A, ARHGAP35, CYP1A1, ATG3, CES2, EPAS1, DDX17, RENBP, ATP2B4,
H2AZ2, CRB1, GPRASP3, ANKRD2, AHSA1, GABRA4, GLRX, BLK, FZD2, ATXN7L1, CNGB1, ARG2, DAXX
